Organism: Rattus norvegicus
Source: Enrichr library DrugMatrix
Set type: genes differentially expressed in rat or human cells and tissues after a compound
Resource: https://ntp.niehs.nih.gov/drugmatrix/

Up-regulated or higher (314):
Abcc2, Abcc3, Acaa1b, Acaa2, Acsl4, Acta2, Acy1, Adh1c, Adh4, Adsl, Adss2, Akr1a1, Akr1b15, Akr1c14, Akr1d1, Akr7a3, Alb, Aldh3a2, Amfr, Aox1, Apoa1, Apoa2, Apoc1, Apoe, Tat,
Atp5mc3, Atp5pb, Atp5po, Atp6v1c1, Bcas2, Bpnt1, Btf3, Bud23, C18h18orf32, C1qbp, C1qc, Calm2, Canx, Cavin3, Ccdc47, Ccng1, Cd63, Cd74, Cdc42, Cdh1, Ces1c, Cfl1, Cldn3, Clu, Coa5,
Comt, Copa, Copb2, Cox5a, Cox7a2l, Cpt1a, Creg1, Cstb, Cth, Cxcl9, Cycs, Cyp1a1, Cyp2c22, Cyp2e1, Cyp51, Dars1, Dazap1, Dcakd, Dctpp1, Ddx1, Ddx27, Dek, Dnpep, Dohh, Dstn,
Dynll2, Eef1b2, Eef1g, Eif2s1, Eif2s2, Eif3g, Eif4a1, Emc3, Enc1, Epcam, Ephx1, Erlin1, Etf1, Fads1, Fmo3, Fmo5, Fth1, Furin, G0s2, Gadd45a, Gars1, Gc, Gclc, Gclm, Gda,
Gpha2, Gpnmb, Gsr, Gsta2, Gstm1, Gsta3, Gstp1, Gstt3, Guk1, Hikeshi, Hmgcs1, Hmgn1, Hmgn3, Hnrnpa1, Hnrnpf, Hnrnpk, Hprt1, Hspa8, Hspb8, Hspe1, Ibsp, Ifrd1, Immt, Kcna2, Pnp, Lage3,
Larp7, Ldha, Lgals3bp, LOC120102456, LOC685548, Lsr, Lyplal1, Mal2, Mgmt, Mif, Minpp1, Mrfap1, Mrpl17, Mrpl18, Mrps12, Mrps16, Mrps18b, Mrps35, Mrps7, Mrto4, Msmo1, Mvk, Myh9, Nap1l4, Napa,
Ncln, Ndufaf8, Ndufb10, Ndufs7, Nedd8, Nfe2l2, Nherf1, Nifk, Nit1, Nlgn2, Nme1, Nme2, Npm1, Nqo1, Nsa2, Nsdhl, Nsun2, Odc1, Ola1, Osgin1, P4hb, Pabir1, Pacc1, Paics, Pcbp1,
Pecr, Perp, Pfdn1, Pfdn5, Pgam1, Pgk1, Pgrmc1, Phb2, Phlda3, Pigr, Plac8, Plpp2, Pnpla2, Pon1, Ppa1, Ppp2ca, Ppp2r1b, Prdx1, Prdx2, Prps1, Psma1, Psma4, Psma5, Psma6, Psmb10,
Psmb3, Psmb7, Psmc1, Psmd13, Psmd2, Psmd3, Psmd4, Psmd6, Psme2, Ptgr1, Pts, Rab11a, Rack1, Rad23b, Ran, Rbbp7, Rbis, Rbm8a, Rcl1, Reep6, RGD1561181, RGD1563521, Rnf10, Rnh1, Rnps1,
Rpl10, Rpl10a, Rpl12, Rpl21, Rpl23, Rpl29, Rpl32, Rpl39, Rpl6, Rps10, Rps11, Rps15, Rps17, Rps19, Rps20, Rps3a, Rps5, Rps6, Rps8, Rpsa, Rrp7a, RT1-Da, S100a16, Sdcbp, Selenop,
Selenow, Sf3b2, Slc25a10, Slc25a3, Slc25a33, Slc2a2, Slc38a3, Slc39a4, Slc3a2, Slc7a12, Slpi, Smad5, Smpd1, Snrpel1, Snw1, Sptbn1, Srm, Srsf5, Stmn1, Swi5, Tagln2, Taldo1, Tardbp, Tbca, Tbxas1,
Tcp1, Tent2, Thada, Timcc, Timm23, Tln2, Tm4sf4, Tmed2, Tmem126a, Tmem147, Tmem41a, Tmem97, Tprg1l, Tpt1, Trap1, Trim28, Tubb4b, Tubb5, Txn1, Ube2b, Ube2z, Ubl4a, Ubqln1, Ugdh, UGT1A6,
Ugt2b15, Urah, Uso1, Usp5, Vdac2, Vdac3, Vps29, Vps36, Wbp2, Wdr83os, Ybx1, Ybx3, Ywhah

Down-regulated or lower (286):
A2m, Aadac, Aadat, Abca8a, Abcb11, Abcc6, Acad8, Acadl, Acadm, Acads, Acat1, Acly, Acp2, Acsl1, Acss2, Adi1, Adtrp, Auh, Agt, Agxt2, Ahcy, Alad, Aldh6a1, Amacr, Ang,
Ankrd13c, Apcs, Apoa5, Arap1, Arf5, As3mt, Asgr1, Asgr2, Atp5f1a, Atp5mf, Avpr1a, Azgp1, Baat, Bckdhb, Bkgd, C2, C3, C4bpa, C4bpb, C9, Ca3, Carhsp1, Cd14, Cd302, Cdc50a,
Cdo1, Cela1, Cfi, Clp1, Cmbl, Cmpk1, Cp, Cpb2, Creld2, Crem, Crot, Csrp1, Ctsf, Cxcl12, Cxxc5, Cyb5a, Cyp1a2, Cyp2a2, Cyp2c11, Cyp2c6, Cyp2f4, Cyp3a18, Cyp3a23-3a1, Cyp4f6, Cyp7a1,
Dab2ip, Dcxr, Ddc, Decr1, Depp1, Derl1, Dgat2, Dhtkd1, Dio1, Uox, Dpagt1, Dpyd, Dusp11, Ebp, Echdc1, Echdc2, Echs1, Egfr, Enpep, Ephx2, Etfb, Ethe1, F10, Fabp1, Fabp7,
Fads2, Fahd2a, Fasn, Fbp1, Fcna, Fetub, Fmo1, Fndc3a, Ftcd, G6pc1, Gamt, Gbe1, Gcgr, Gchfr, Gck, Gckr, Gjb1, Gk, Glod5, Glul, Glyatl2, Gmppa, Gnmt, Grhpr, Gucy1b2,
Haao, Hadh, Hao2, Hmga2, Hp, Hrg, Hsd17b10, Hsd17b6, HSD3B, Hspa5, Htra1, Inmt, Insig2, Irak1, Isca2, Itih3, Itih4, Ivd, Kank1, Kctd6, Kdelr2, Khk, Kynu, Lamp2, Lamtor2,
Lcat, Ldhal1, Lhpp, Lias, Lipc, Lrp1, Lypla1, Manf, Maob, Map2k5, Marchf6, Mbl1, Mcee, Mgat4b, Mgst1, Mpc1, Mpnd, Mrpl16, Msrb1, Mst1, Mtarc1, Mtarc2, Mtch2, Mxd4, Naxd,
Ndufb11, Nipsnap1, Nipsnap3a, Nit2, Nnt, Nrbp2, Nrep, Nt5e, Oaf, Os9, Otc, Papss2, Pbld1, Pcca, Pck1, Pdia4, Pdk1, Pemt, Pfkfb1, Plg, Plpp3, Pc, Pon2, Popdc2, Ppp1r3c,
Prdx4, Prelid1, Proc, Prodh1, Prodh2, Pttg1ip, Pxmp2, Pyroxd2, Qprt, Rarres2, Rbp1, Rcbtb2, Rdh11, RGD1565889, Rida, Rnase4, Rnls, Sar1b, Sc5d, Scp2, Sdc2, Sdhb, Sec11c, Sec23b, Serp1,
Serpina10, Serpina11, Serpina3c, Serpina3m, Serpina3n, Serpind1, Serping1, Slc10a1, Slc19a2, Slc22a7, Slc37a4, Slc39a8, Slc66a2, Slc6a13, Slco1a1, Slco2b1, Smim14, Spcs3, Spp2, Srd5a1, Ssr3, St3gal6, Stac3, Stat2, Stt3b,
Sult1a1, SULT1C1, Sult1e1, Sult2a1, Tacr1, Tgoln2, Thap3, Tmed7, Tmem150a, Tmem176a, Tmem205, Tmem256, Tmem53, Tnfrsf9, Tram1, Trappc13, Tsku, Tspan12, Tst, Ubl3, Ufsp2, Ugp2, Upb1, Uqcrc2, Uqcrh,
Urod, Use1, Vegfa, Vkorc1, Vtn, Wbp1l, Wfdc2, Yipf1, Zfand6, Zfp260, Zfp36l1

Gene set: Methapyrilene-100 mg/kg in CMC-Rat-Liver-1d
